CPC007 MCF7 24H-ncgc00181920-01-10.0
Homo sapiens, Enrichr library LINCS L1000 Chem Pert

Set type: genes differentially expressed after treatment with a drug or compound
Resource: https://clue.io/

Up-regulated or higher (27):
- KDM4C (lysine demethylase 4C)
- MCM3 (minichromosome maintenance complex component 3)
- BLOC1S1 (biogenesis of lysosomal organelles complex 1 subunit 1)
- ATP2B1 (ATPase plasma membrane Ca2+ transporting 1)
- TBX10 (T-box transcription factor 10)
- CEP85 (centrosomal protein 85)
- CALU (calumenin)
- IDUA (alpha-L-iduronidase)
- DDX31 (DEAD-box helicase 31)
- SNCA (synuclein alpha)
- CAPRIN1 (cell cycle associated protein 1)
- CDC14A (cell division cycle 14A)
- AGK (acylglycerol kinase)
- CLN8 (CLN8 transmembrane ER and ERGIC protein)
- HESX1 (HESX homeobox 1)
- TADA3 (transcriptional adaptor 3)
- PROS1 (protein S)
- KCNN4 (potassium calcium-activated channel subfamily N member 4)
- B9D2 (B9 domain containing 2)
- IL17RC (interleukin 17 receptor C)
- INVS (inversin)
- RNF34 (ring finger protein 34)
- BHLHE40 (basic helix-loop-helix family member e40)
- GNL3L (G protein nucleolar 3 like)
- KAZALD1 (Kazal type serine peptidase inhibitor domain 1)
- CDKN1B (cyclin dependent kinase inhibitor 1B)
- ADH5 (alcohol dehydrogenase 5 (class III), chi polypeptide)

Down-regulated or lower (30):
ABHD2, LAGE3, ZC2HC1C, OXCT1, ARHGAP28, STAT5B, FBLN2, HLTF, TIMM17B, AMD1, MROH9, MAPK9, CES3, DENND6B, DSP, DERA, AP3S2, DYNLL1, E2F4, HEBP1, CLTA, HCG4, GRTP1, GABRG2, HAB1,
ATP6V1D, DSN1, ACTB, ELK4, HLF
